Organism: Homo sapiens
Source: Harmonizome dataset Carcinogenome Chemical Perturbation Carcinogenicity Signatures
Set type: small molecule perturbation
Association: gene-small molecule perturbation associations by differential expression of gene following small molecule perturbation
Measurement: gene expression by L1000 assay

Increased expression (25):
INPP4B DYNLT3 STIMATE ADRB2 TIAM1 CYCS RPP38 MOK CLPX LCN2 CBR3 EPHA3 CSK IKBKE CGRRF1 EAPP HOXA10 KCNK1 SMARCD2 MYLK IKZF1 STXBP2 SLC75A1 REEP4 DIPK1A

Decreased expression (18):
- CCNB2 (cyclin B2)
- TRAP1 (TNF receptor associated protein 1)
- ADI1 (acireductone dioxygenase 1)
- TP53BP2 (tumor protein p53 binding protein 2)
- PPP2R3C (protein phosphatase 2 regulatory subunit B''gamma)
- C2CD5 (C2 calcium dependent domain containing 5)
- CASP7 (caspase 7)
- NGRN (neugrin, neurite outgrowth associated)
- SNX11 (sorting nexin 11)
- MAPK13 (mitogen-activated protein kinase 13)
- PKIG (cAMP-dependent protein kinase inhibitor gamma)
- FGFR4 (fibroblast growth factor receptor 4)
- TWNK (twinkle mtDNA helicase)
- PRPF4 (pre-mRNA splicing tri-snRNP complex factor PRPF4)
- PCNA (proliferating cell nuclear antigen)
- IPO13 (importin 13)
- FXYD2 (FXYD domain containing ion transport regulator 2)
- WASHC4 (WASH complex subunit 4)

Gene set: CRCGN012_HEPG2_24H:J02
trisodium 5-oxo-1-(4-sulfonatophenyl)-4-[(e)-(4-sulfonatophenyl)diazenyl]-2,5-dihydro-1h-pyrazole-3-carboxylate 10.29 um perturbation at 24 h in HEPG2 (Carcinogenome)
